Gene list: Camptothecin-0.24 mg/kg in Saline-Rat-Bone marrow-1d
Species: Rattus norvegicus
Database: Enrichr library DrugMatrix
Set type: genes differentially expressed in rat or human cells and tissues after a compound
Resource: https://ntp.niehs.nih.gov/drugmatrix/

Up-regulated or higher (294):
Aasdhppt, Abcb10, Abcb6, Abhd8, Abi1, Acta1, Acta2, Adora3, Adprs, Akt2, Als2cl, Ankrd13c, Anxa1, Arf5, Arhgdib, Arpc1b, Asic3, Atad2, Atp5f1a, Atp5f1d, Atp5mc1, Atp5mc2, Atp5mf, Atp5pb, Atp5po,
Baat, Bcap31, Bola1, Bola3, C1h11orf98, C1qa, C1qb, C1qc, Ca2, Calm2, Canx, Capn15, Cbln2, Ccna2, Ccr5, Cd36, Cd44, Cd48, Cdc25b, Cdca4, Cdk1, Cdkn3, Ceacam9, Cfl1, Chchd3,
Ciao2a, Cks2, Clk3, Cmpk1, Cmpk2, Cmtm7, Cnot9, Copa, Copb2, Cops9, Cox5a, Cox7b, Csrp1, Ctbp1, Ctnnbl1, Ctsh, Ctsz, Dazap1, Ddx39a, Dek, Dhrs1, Dlgap5, Dnase1l3, Dnmt1, Dstn,
Dusp7, Dynll1, Eef1g, Eef2, Eif2s2, Eif4a1, Eif4e2, Eif5b-ps1, Emb, Emc6, F5, Fam89b, Fbxl5, Fem1b, Fermt3, Fgf9, Fgl2, Fhl1, Fmc1, Fn3k, Fth1, Gch1, Gclc, Ggh, Ghdc,
Glod5, Glul, Grn, Gsta2, Gtpbp2, H2ax, H2az2, Hemgn, Hipk1, Hk1, Hmbs, Hmga2, Hmgb1, Hmgb2, Hnrnpf, Hp, Hp1bp3, Hrg, Hsbp1, Hspe1, Ifrd2, Il2rg, Ilk, Inhbe, Ipo7,
Irak1, Katnbl1, Kcna2, Kdelr2, Khk, Klhl22, Kmt2c, Lbr, Lcp2, LOC100910973, LOC100912041, Lrba, Lsm5, Lsm8, Lyz2, Manf, Mapre1, Mdh2, Med1, Micos10, Mier1, Mki67, Mmp14, Mpc1, Mpst,
Mrpl18, Mrps5, Mthfd2, Mxd4, Myh9, Napa, Ncapd2, Ndel1, Ndufb10, Ndufb8, Ndufs7, Ndufv2, Nedd8, Net1, Nfe2, Nin, Nkg7, Nlgn2, Nme2, Nop10, Nop53, Npm1, Nptxr, Npy, Nxt1,
Pabir1, Pck2, Pcna, Pcyt1a, Pdlim1, Pgls, Pilrb2l2, Pitpna, Pklr, Plac8, Plcl2, Plrg1, Pnrc2, Pole, Polr2f, Popdc2, Ppif, Ppp1cc, Prdx2, Prdx4, Prim1, Psma4, Psma5, Psma6, Psmd5,
Psme1, Rab8b, Rack1, Rai14, Raly, Rasa3, Rb1, Rbm39, Rbm8a, RBMXRT, Rec114, Rfc3, RGD1561181, RGD1564906, RGD1565157, Rgr, Rnasek, Rnaset2, Rnf139, Rnf187, Rnf7, Rpl10, Rpl10a, Rpl12, Rpl23,
Rpl29, Rpl32, Rpl35a, Rpl39, Rps10, Rps11, Rps15, Rps17, Rps19, Rps20, Rps5, Rps6, Rps7-ps20, Rpsa, Rrp7a, S100a9, Sap18, Selenof, Selenow, Sephs1, Septin2, Septin5, Serpini2, Sf3b3, Shmt2,
Slc16a1, Slc25a3, Slc7a7, Smad5, Smco4, Smim7, Smpd1, Snip1, Snrpb, Snrpel1, Sod1, Srsf11, Stip1, Stradb, Sub1, Svip, Tacc3, Tagln2, Tbca, Tfrc, Tgfbr1, Tle5, Tln2, Tlnrd1, Tmed2,
Tmem14c, Tmem248, Topbp1, Tpm4, Tpt1, Trak2, Tram1, Trim28, Tspan8, Ttn, Tuba1b, Vamp4, Vps51, Vwf, Wdr45, Xtbd1, Ybx1, Ypel4, Zfyve21

Down-regulated or lower (306):
Abt1, Abtb1, Actl6a, Adra1b, Akr1a1, Alad, Alas2, Alox15, Anapc15, Ankmy2, Anp32a, Anp32e, Anpep, Ap2m1, Aph1a, ARD1, Arhgef18, Arrb2, Atosb, Atp2b1, Atp5mc3, Atp6ap2, Atp6v0b, Atp6v1a, Atp6v1c1,
B3GNT1, Baz1b, Bpgm, Bri3, Btf3, Btg2, C1h11orf58, Calm3, Carhsp1, Casp2, Ccl6, Ccni, Cct8, Cd53, Cd74, Cdc42, Cdc50a, Cdh1, Cdkn2c, Cggbp1, Chtopl1, Cib1, Cisd1, Clk4, Cln6,
Clns1a, Clp1, Cma1, Cndp1, Cnn2, Cnot8, Cnp, Cnppd1, Col1a1, Commd8, Cops4, Cotl1, Cox19, Cpeb4, Cpne3, Creg1, Csde1, Cstb, Ctcf, Cxxc5, Dapk1, Ddx1, Ddx54, Ddx6, Dennd5a,
Dnajc9, Dus1l, Dync1i2, Dync1li2, Eef1b2, Efr3a, Eif2s1, Eif3h, Eif4g2, Eif5, Eri1, Fam111a, Farsb, Fbxo9, Fcna, Fcnb, Fen1, Flna, Fmnl3, Fundc1, Furin, Gars1, Gata1, Gda, Gnb1,
Gpnmb, Gpsm3, Grk2, Gstp1, Guk1, Gusb, H1f0, Haus4, Hbs1l, Hmgn1, Hmgn3, Hnrnpk, Hnrnpm, Hopx, Hspa8, Ifit1, Il16, Immt, Inpp5f, Ip6k1, Jchain, Kansl2, Kcnn4, Kel, Kmt5a,
Lage3, Larp7, Lcn2, Lcp1, Ldha, Lig1, Lmo4, LOC100125365, LOC120102456, LOC312678, LOC366772, LOC685548, Lrg1, Lsm14a, Lsp1, Lyar, Lyl1, Lypla2, Maf1, Map4k2, Map4k3, Mat2b, Mbd3, Mcm4, Med20,
Med25, Memo1, Mgst1, Mknk1, Mkrn1, Mmp9, Mpp1, Mrfap1, Mrpl28, Mrpl43, Mrps35, Msrb1, Mtpn, Ncaph2, Ncln, Ndufb11, Nfe2l2, Notch2, Npc2, Nsun2, Nup210, Osbpl9, Ostf1, Pan3, Pcbp1,
Pdia3, Pgam1, Pgap6, Pgk1, Pik3cd, Pip4k2a, Pkib, Plbd1, Pmvk, Pnpla2, Pola2, Pom121, Ppp1cb, Ppp1r9b, Ppp3ca, Pqbp1, Prc1, Prelid1, Prg2, Prph, Prps1, Prr13, Prr14, Psmb10, Psmb3,
Psmc4, Psmd13, Psmd2, Psmd4, Ptafr, Ptp4a3, Ptpa, Ptpn18, Ptpn6, Ptprj, Puf60, Pum3, Racgap1, Rassf5, Rbbp6, Rbm25l1, Rfc2, Rhog, Rmnd5a, Rnf10, Rnpep, Rnps1, Rpl6, Rps3a, Rps8,
Rsad2, RT1-Da, S100a4, Sdhb, Septin1, Septin9, Serf2, Serp1, Sert1, Sertad2, Sf3b2, Sike1, Skap2, Slc4a1, Smap2, Smox, Snw1, Snx5, Sp4, Sparc, Spc24, Srd5a3, Srrm2, Srsf5, Stat3,
Stk10, Stk38, Stmn1, Stmp1, Sumo3, Swi5, Syk, Syvn1, Tacr1, Taldo1, Tarbp2, Tardbp, Tbc1d2b, Tcp1, Tes, Tk1, Tmcc2, Tmed9, Tmem167b, Tmem256, Tmem50a, Tnpo3, Tor1aip1, Tprg1l, Trappc2l,
Triobp, Tsc22d4, Tsen34, Tspan3, Ttc1, Tubb4b, Txnip, Tyrobp, Uba2, Ube2b, Ube2j2, Ubl3, Ubqln4, Ucp2, Unc45a, Uqcc2, Uqcrh, Use1, Utp3, Vdac2, Vim, Vps72, Wbp2, Wipf1, Xpo1,
Xpo7, Ybx3, Ywhah, Zbtb7a, Zeb1, Zfand6
